# Budesonide

Organism: Homo sapiens
Source: Enrichr library LINCS L1000 Chem Pert Consensus Sigs
Set type: genes differentially expressed after treatment with a drug or compound
Resource: https://maayanlab.cloud/sigcom-lincs/#/Download

Up-regulated or higher (247):
CEBPD, KRT5, SLC7A7, ACVR1B, IKZF1, LPL, MGP, CPM, NCKAP1L, NEFM, POSTN, SYBU, NOL3, GRB14, EFEMP1, ITGA5, MT1M, KCNJ16, CALCA, SAMSN1, NFKBIA, FXYD2, CD69, ZFP36, GIMAP6,
CASP7, TSPYL5, DLG5, SERPINA3, TIPARP, JADE2, MAB21L1, ADH1B, RBPMS, TIMP4, STEAP4, RGS1, ZBTB16, FAIM, ITPR3, INSR, PDZD2, IRX5, FKBP5, HSPB1, GSTA1, GLUL, SERPINF1, USP13, RGCC,
E2F2, PGC, CES2, PPL, FGG, CAV1, ABLIM1, MFAP5, PRKCD, HCLS1, CDH16, CCN5, ACSL1, SERPINE1, STUB1, PDK4, COL4A3, NINL, ARRB1, MAOB, SIK1, PAK1, TSC22D3, RARRES1, NEDD9,
DEFB1, HOXC6, NFIB, KRT15, JAG2, ABCA3, SMCO4, CDK19, SSR3, CSTA, MPZL2, SCNN1A, F8, PTGER3, FOLR1, HSD17B11, CYCS, C3, HGD, CYB5R3, DDIT4, KHDRBS3, PRR15L, MALL, CCDC86,
CITED2, AQP3, NVL, AEBP1, IRS2, RHOB, DNAJC15, SLC22A5, ZIC1, MAP4K4, PLK1, ACKR1, SFTPD, TACC2, CFB, SPOCK1, SERPING1, SLPI, F13A1, SERPINA1, LSM5, MAP3K6, ASS1, BCL6, ATP1A1,
MUC1, SLC39A8, TFCP2L1, PDZK1, CFD, AHNAK2, FLRT3, RAB4A, CRYBG1, OGDH, FOXO3, SUV39H1, VSIG4, NAT1, MSMB, SORBS1, ADIPOQ, FAM107A, CPT1A, IGFBP6, CYP1B1, C1QB, SLC4A4, SLC26A2, FYB1,
AAMDC, GADD45B, FMO2, TFPI2, ECHDC3, SLC5A6, TXNIP, PTGES, AFF1, HSD11B2, CLDN8, IMPA2, P2RY2, RASSF4, RGS5, CTSC, TNS1, PER1, ALG8, DUSP1, SPTBN1, AREG, NNMT, SLC27A3, DEPP1,
FPR1, MSRB2, RAD23B, ANGPTL4, ACTA2, PLIN1, PIGP, CYP4B1, MAOA, AKAP12, CXCL9, AOX1, BTG2, KLF2, APOD, MS4A4A, AK4, AKR1C2, S100A8, TMT1A, S100A9, SLC3A1, CP, TP53I3, SYNPO,
CRIP1, SLC31A2, CDA, VWF, IRAK3, STEAP3, PLAAT4, SCNN1B, GPRC5A, BCR, CD163, CD93, CRYAB, MCF2L, GLDC, KLF9, ADM, SFTPC, PCOLCE2, CD27, GOLT1B, IL7R, CHRDL1, KLF6, SLC1A1,
NDRG1, THBS4, GSDME, DPP4, CRISPLD2, CIDEC, GPX3, XBP1, KRT14, ALDH3A2, SDC1, ANPEP, SLC37A4, MBNL1, MT1X, EPS8L2, THBD, MTUS1, S100A2, BHMT2, STK39, MAFB

Down-regulated or lower (246):
BCL2A1, LIMA1, PLK2, FKBP14, TFRC, CDK17, DKK3, TDO2, DOK5, ZSCAN18, PAWR, PCNA, TCEAL9, TGFBI, GREM1, RELB, TFF3, OLFM4, PLEKHA5, PTN, EFHD2, LTB, ZMAT3, INSIG1, JUN,
SLC2A1, FLNC, ADORA2B, PDGFRA, ADAM19, QPRT, RAP1GAP, KLK6, MOSPD1, SAMD4A, ENC1, LYZ, BTBD3, SEMA5A, ID3, RASGRP3, DHX40, MBP, ACAT2, CCNG2, CCL2, SLC2A10, SLC7A11, PLAU, CEMIP,
TRIT1, MTMR1, NTRK2, TEX10, IER5, COL2A1, TMEM97, LZTFL1, IL13RA2, KCNJ2, CX3CR1, QPCT, PSAT1, GNG12, MOK, DLX2, WASL, CA8, APLP1, MEIS2, PRNP, SMAD3, ID2, CCDC28B, NR1D2,
BEX3, TNFRSF21, RPS6KA5, AMIGO2, RRS1, DDIT3, FOSL1, ST6GALNAC5, VCAM1, JAM3, SEL1L3, TNFRSF11B, PKN2, ASNS, TSPAN5, GDF15, TCF4, CXCL8, CENPU, CXCL6, HDAC1, CKS2, MAP7, TGFB2, IER3,
FOXF1, SLC12A2, DEFA5, ZFAND6, DUSP4, CEACAM5, LRRC17, GNAS, GCLM, TM4SF4, COL14A1, UGCG, WT1, IER2, GPRC5B, HES1, DNAJA3, TMEM158, PLS3, MYBL1, PERP, SOCS2, PTPRO, DHRS2, IFT25,
HEXB, WASHC4, GATA6, FOXG1, MID1, PIK3CD, CDH11, SNX7, PRKACB, OAT, SLC25A14, GALNT3, IL20RA, MYRF, RPF1, GGH, SPRY2, HMGCS2, CASP10, RUNX3, WLS, MSMO1, FANCL, MMP12, FEZ1,
FZD10, GCC2, CNPY3, PHLDA1, MARCKS, LIF, PLS1, HAPLN1, LRP8, CLCN3, EPHA2, MPPED2, MINPP1, SH2B3, GFAP, MCUB, PLAUR, CNN3, HMGA1, SV2A, FBXL7, PTTG1, DACH1, SEMA3A, RND3,
IGFBP3, DUOX2, EMX2, MACF1, GPM6A, HOMER1, LCN2, SERPINE2, LMO2, PHTF2, COLEC12, DST, PON2, SOX9, AHCYL1, SERPINB4, CD83, CLC, HMG20B, ADAM28, SST, SH3BP4, PRKD3, ITGA6, NFATC3,
LEF1, MAPK1, DNTTIP2, LGALS4, PKIA, NAV3, NPAS2, LDB2, TLE4, SCD5, EXTL2, ANXA10, RUBCNL, CHAC1, CXCL1, WNT5A, MMP7, ASCL1, ITM2C, CHST1, MYO10, SQSTM1, SNAP23, OAZ1, LYPD1,
ARPP19, MAGEA4, RUFY2, GSTM3, CSF2RB, ESR1, RPS4Y1, ENPP1, QSOX1, LMO4, ID4, TCN1, ARL4C, CD200, CHN1, SNCAIP, TBX3, KRT20, KDM3A, GSDMB, MLF1
